BD-66-QO48_0.01uM
Homo sapiens, Harmonizome dataset NIBR DRUG-seq U2OS MoA Box Gene Expression Profiles

Dose=0.01uM, 2-[[1-Cyclopentyl-5-[1-(Oxetan-3-Yl)piperidin-4-Yl]pyrazol-3-Yl]amino]pyridine-4-Carbonitrile, DLK Inhibitor targeting MAP3K12 (Novartis, 91936970)

Link: https://pubchem.ncbi.nlm.nih.gov/compound/91936970
Set type: drug perturbation
Association: gene-drug perturbation associations by differential expression of gene following drug perturbation
Measurement: gene expression by RNA-seq

Increased expression (6):
RPLP2 APRT GSTP1 CDC20 RPS11 PGP

Decreased expression (1):
- COMMD3-BMI1 (COMMD3-BMI1 readthrough)
